Organism: Homo sapiens
Source: Harmonizome dataset CMAP Signatures of Differentially Expressed Genes for Small Molecules
Set type: small molecule perturbation
Association: gene-small molecule associations by differential expression of gene following small molecule perturbation
Measurement: gene expression by microarray

Increased expression (99):
- TNFRSF25 (TNF receptor superfamily member 25)
- KRT9 (keratin 9)
- CDKN2D (cyclin dependent kinase inhibitor 2D)
- TBXAS1 (thromboxane A synthase 1)
- RHOT2 (ras homolog family member T2)
- DZIP1 (DAZ interacting zinc finger protein 1)
- DRC4 (dynein regulatory complex subunit 4)
- ITPKA (inositol-trisphosphate 3-kinase A)
- HESX1 (HESX homeobox 1)
- SSH3 (slingshot protein phosphatase 3)
- DTX2P1-UPK3BP1-PMS2P11 (DTX2P1-UPK3BP1-PMS2P11 readthrough, transcribed pseudogene)
- ETNK2 (ethanolamine kinase 2)
- NXPE3 (neurexophilin and PC-esterase domain family member 3)
- MBTPS2 (membrane bound transcription factor peptidase, site 2)
- PTPN21 (protein tyrosine phosphatase non-receptor type 21)
- LAT2 (linker for activation of T cells family member 2)
- HMG20B (high mobility group 20B)
- PDPK1 (3-phosphoinositide dependent protein kinase 1)
- CD58 (CD58 molecule)
- ABCG1 (ATP binding cassette subfamily G member 1)
- MYLIP (myosin regulatory light chain interacting protein)
- ALDH4A1 (aldehyde dehydrogenase 4 family member A1)
- SCN11A (sodium voltage-gated channel alpha subunit 11)
- TBC1D30 (TBC1 domain family member 30)
- KCTD13 (potassium channel tetramerization domain containing 13)
- RYK (receptor like tyrosine kinase)
- RAB35 (RAB35, member RAS oncogene family)
- HSDL2 (hydroxysteroid dehydrogenase like 2)
- RANBP3 (RAN binding protein 3)
- AFF4 (ALF transcription elongation factor 4)
- ALK (ALK receptor tyrosine kinase)
- ERMAP (erythroblast membrane associated protein (Scianna blood group))
- COX4I1 (cytochrome c oxidase subunit 4I1)
- ALAD (aminolevulinate dehydratase)
- KCNJ5 (potassium inwardly rectifying channel subfamily J member 5)
- ZNF768 (zinc finger protein 768)
- CDK20 (cyclin dependent kinase 20)
- KIT (KIT proto-oncogene, receptor tyrosine kinase)
- TACR1 (tachykinin receptor 1)
- ANAPC5 (anaphase promoting complex subunit 5)
- BTN3A2 (butyrophilin subfamily 3 member A2)
- SLC37A1 (solute carrier family 37 member 1)
- TRIM25 (tripartite motif containing 25)
- CCR2 (C-C motif chemokine receptor 2)
- PCSK7 (proprotein convertase subtilisin/kexin type 7)
- CXCR6 (C-X-C motif chemokine receptor 6)
- CPEB1 (cytoplasmic polyadenylation element binding protein 1)
- MTCP1 (mature T cell proliferation 1)
- YIF1B (Yip1 interacting factor homolog B, membrane trafficking protein)
- KMT5A (lysine methyltransferase 5A)
- PTK7 (protein tyrosine kinase 7 (inactive))
- RAB26 (RAB26, member RAS oncogene family)
- SPTLC1 (serine palmitoyltransferase long chain base subunit 1)
- CLCN4 (Cl-/H+ antiporter 4)
- CLEC11A (C-type lectin domain containing 11A)
- CALD1 (caldesmon 1)
- USP34 (ubiquitin specific peptidase 34)
- SRSF1 (serine and arginine rich splicing factor 1)
- NPAS3 (neuronal PAS domain protein 3)
- LYPD3 (LY6/PLAUR domain containing 3)
- STAT2 (signal transducer and activator of transcription 2)
- SPON1 (spondin 1)
- LRRC61 (leucine rich repeat containing 61)
- NRP1 (neuropilin 1)
- SUV39H2 (SUV39H2 histone lysine methyltransferase)
- GARNL3 (GTPase activating Rap/RanGAP domain like 3)
- MAU2 (MAU2 sister chromatid cohesion factor)
- TMEFF1 (transmembrane protein with EGF like and two follistatin like domains 1)
- MFSD6 (major facilitator superfamily domain containing 6)
- EFNB3 (ephrin B3)
- CA5B (carbonic anhydrase 5B)
- ETV1 (ETS variant transcription factor 1)
- TAP2 (transporter 2, ATP binding cassette subfamily B member)
- TBC1D5 (TBC1 domain family member 5)
- MX1 (MX dynamin like GTPase 1)
- RRAGB (Ras related GTP binding B)
- GALK2 (galactokinase 2)
- REX1BD (required for excision 1-B domain containing)
- ZNF528 (zinc finger protein 528)
- EPAS1 (endothelial PAS domain protein 1)
- MYL12A (myosin light chain 12A)
- PDE8B (phosphodiesterase 8B)
- CNR2 (cannabinoid receptor 2)
- ALOX12 (arachidonate 12-lipoxygenase, 12S type)
- RARG (retinoic acid receptor gamma)
- FYB1 (FYN binding protein 1)
- POU2F2 (POU class 2 homeobox 2)
- TRMO (tRNA methyltransferase O)
- KCNK1 (potassium two pore domain channel subfamily K member 1)
- DENND2A (DENN domain containing 2A)
- MAP2K7 (mitogen-activated protein kinase kinase 7)
- EZH1 (enhancer of zeste 1 polycomb repressive complex 2 subunit)
- DCAF11 (DDB1 and CUL4 associated factor 11)
- EFNA3 (ephrin A3)
- ELF3 (E74 like ETS transcription factor 3)
- RAD54L2 (RAD54 like 2)
- NRSN2 (neurensin 2)
- SIX2 (SIX homeobox 2)
- SEC61A2 (SEC61 translocon subunit alpha 2)

Decreased expression (99):
ABCA3, ABLIM3, ABTB2, ADGRG2, ADPRM, ANKRD27, ARAP3, BATF3, BGLAP, BIK, BRAF, C1RL, CCDC85C, CENPO, CHCHD7, CINP, CLDN7, CLSPN, CPA4, CTAGE9, DCAF17, DDX6, DHX57, DSPP, EDEM2,
EEIG1, ELAVL2, EPPK1, EVL, F3, FAM131A, FBXL2, FGGY, GNG7, GRAMD4, GTF2H4, H3C2, HMOX1, HOOK2, HOXC4, HP1BP3, HSD17B2, IDI2-AS1, IGFLR1, IL24, INF2, IRF6, LOC202181, LYL1, MAP3K2,
MAPK12, MCOLN1, MLST8, MOXD1, MXRA8, NOL6, OCLN, OR7E156P, P3H1, PACS1, PARD6A, PCDHGB5, PCK2, PDGFRL, PDIA3, PHC1, PISD, PMCH, PRPH, PRR3, PSKH1, PTGES2, RARS1, RIC8B, RPAP2,
SETBP1, SH2D4A, SH3BGR, SH3TC2, SIK1, SLC1A3, SLC39A1, SLC39A7, TANC2, TAOK1, TIMM50, TMEM242, TNKS2, TPCN1, TRAPPC6A, UBAC1, UBQLN4, UNC119, VASH2, VEGFB, WDR41, ZDHHC18, ZKSCAN3, ZNF629

Set: ganciclovir-6289
